Parvovirus B19 G2 Phase GSE83525 1
Homo sapiens, Enrichr library RNAseq Automatic GEO Signatures Human

Study: GSE83525
Set type: genes differentially expressed between conditions of a GEO RNA-seq study

Up-regulated or higher (250):
AACSP1, AC009299.4, AC092566.1, ACE, ACHE, ACP5, ACTG1, ADAMTSL4, ADGRA2, AGPAT2, AK3, ALDH9A1, ANKRD20A1, ANKRD20A2P, ANKRD20A4P, AP1S2, AQP3, ARAP3, ARHGAP24, ARHGEF40, ASNSP1, ASPHD1, ATG4D, ATP6V1G1, B3GALNT1,
B3GNT4, B4GALT1, BHLHE40, BP-2189O9.2, BRD2, C1R, CAP2, CARD9, CCL2, CCNL1, CDC42EP1, CDH24, CDKAL1, CDKN2D, CEP78, CHEK2P2, COL26A1, CPS1, CPZ, CTCFL, CYP4F32P, DCTN4, DLC1, DLEC1, DLX1,
DTNA, E2F7, EDA2R, EEF1B2, ELOF1, ELOVL7, EPHA2, FAM171A1, FAM9B, FANCC, FAR2P1, FAR2P2, FCGR2A, FERMT2, FHL3, FLT4, FOXA1, FOXB1, FUBP3, FZD6, GABRA6, GADD45A, GBP4, GCGR, GINS3,
GNG10, GNLY, GP6, GPR107, GPR161, GTF3C4, HAPLN3, HAPSTR1, HBE1, HNRNPH1, HSDL2, IARS1, IER2, IL23A, IL23R, INIP, IRX6, JAK2, KIAA0040, KLF12, KRT8, LAG3, LAMA5, LEF1, LGI4,
LRRC8A, MAGEA1, MAGEA6, MAGEC1, MAGEC2, MED15P9, MEX3B, MIGA2, MOCOS, MRC2, MSANTD3, MT1F, MT1G, MT1X, MT2A, MUC4, MX2, MYO10, NCKAP1, NDST1, NECTIN2, NEURL1, NHSL1, NIPSNAP3A, NKD1,
NLRP1, NNMT, NOL8, NPM1, NR1D2, NTSR1, NUDT15, ORC1, PDCL, PDK4, PDLIM1, PGAP1, PLEKHF1, PLOD2, POLE3, PPP6C, PRRC2B, PRSS21, PSMB7, PTBP3, PTGER3, PTGS2, PTMS, PTP4A1, PYGL,
QSOX2, RACK1, RAD23B, RBFOX1, RBM18, RBM22, RCN1, RERG, RNF139, RNF220, RP11-182N22.7, RP11-454H13.1, RPL11, RPL12, RPL15, RPL19, RPL26, RPL29, RPL31, RPL32, RPL34, RPL35, RPL35A, RPL37, RPL37A,
RPL38, RPL41, RPL5, RPL7, RPL7A, RPL7L1, RPL9, RPS10, RPS14, RPS15, RPS17, RPS2, RPS23, RPS24, RPS3A, RPS4X, RPS4Y1, RPS8, RSRC2, S1PR5, SCN4A, SEMA3E, SEPTIN10, SERPINB3, SERPINB4,
SHROOM2, SLC30A1, SLC44A2, SLC44A4, SLC6A8, SNX11, SPIN1, SPRR2D, SPRY2, SPTLC1, SRSF10, SRSF6, SSX1, SSX2, SSX6P, ST6GALNAC6, STAB1, STARD9, STOM, TEAD3, TEK, TEX10, TMEM38B, TMEM47, TMPPE,
TNFRSF1A, TOM1L1, TRA2B, TRAC, TRIB1, TRIM14, TRIM6, TRMO, TRPM1, TXN, UBAC1, USP20, VCX, VCY, VCY1B, WWC1, ZBTB39, ZBTB43, ZFAND5, ZNF16, ZNF367, ZNF462, ZNF484, ZNF618, ZNF827

Down-regulated or lower (249):
A4GALT, ABHD12, ACOT8, ACSS1, AGFG2, AL354822.1, ALG8, ANKIB1, ANO5, ANXA1, AP001425.14, APMAP, ARAP1, ARCN1, ARHGAP42, ARHGEF18, ARPP21, ATRN, AUTS2, AZIN2, B4GALT5, BABAM1, BACE2, BCDIN3D, BLVRA,
BTBD3, C10orf88, C11orf71, C11orf86, C19orf38, C1orf198, CA2, CACNA1H, CAPN2, CARD8, CAST, CDIP1, CDK6, CEP164, CEP250, CNTN4, CRELD1, CRYBG1, CTD-2245F17.3, CTNNBL1, CTNND2, CUL7, CYSLTR2, DBNL, DDX3Y,
DENND11, DEXI, DGAT2, DIP2C, DLG2, DNAJB4, DNM1P47, DOCK8, DOCK8-AS1, DPY19L2P2, DUSP18, DYSF, EIF5AP2, EPS15L1, ESRRG, ESYT2, FAM220A, FASTK, FBXL18, FN3K, FOXD4, GANAB, GLCCI1, GLMP, GLUL,
GNAI1, GNAL, GOLGA8EP, GPC3, GPT, GRPR, GTF2E1, GULP1, GYS1, HELZ2, HLA-DQB1, HNRNPUL2-BSCL2, HPGDS, HSP90AA2P, IFNAR2, IGF2BP3, IL2RG, IL33R, IL40, INTS4, IPO13, JRKL, KANK1, KDM4B, KDM4C,
KLHL7, KRT79, LAMTOR1, LAX1, LBHD1, LGALS9, LHFPL2, LMF1, LPCAT3, LRP11, MAGEB17, MAML2, MAP4K2, MAS1LP1, MATCAP2, MAVS, MCF2, MCOLN1, ME2, MFSD2B, MICALL2, MLPH, MORC3, MPND, MRI1,
MYH13, MYH8, MYO16, NAA40, NADSYN1, NCAPG2, NCKAP5L, NDRG3, NECTIN1, NEU3, NIPSNAP2, NLRP5, NPC1L1, NUDCD3, OSBPL3, PA2G4P4, PACS1, PAFAH1B3, PAK1, PARP4, PDE3A, PDE6B, PGM1, PGM2L1, PICALM,
PIGQ, PIWIL1, PLA2G2F, PLS3, PNLIP, PNPLA6, POLM, POU2F2, PPME1, PPP6R3, PRDM10, PRDX2, PRG2, PTPRA, PUM3, PYGB, PYGO1, RAB37, RAET1E, RBMS1, RIMBP2, RNF150, RNF152P1, RNF157, RP11-111K18.1,
RP11-255H23.2, RP11-350J20.9, RP11-64D22.5, RSBN1L, RSF1, RTKN, RTL6, S100A3, S100A6, SAMHD1, SEC23B, SEMA6B, SEMA7A, SFI1, SH3TC2, SIDT2, SIK3, SLC12A4, SLC16A9, SLC43A1, SLC46A3, SLC9A3, SMARCA2, SNX22, SOX6,
SP8, SPATA13, SPTA1, SSX7, STARD3NL, STRADB, SUMF2, SYNGR1, TECPR1, TESMIN, TFAP2A, TICAM1, TINCR, TPPP, TPSAB1, TPSB2, TPSG1, TRAPPC4, TRBV30, TRIM17, TRIM29, TSPAN13, TTC28, TTC3, TTC9C,
TUT1, UBE4A, UBR4, UBXN6, UCP2, UHRF2, UMAD1, VPS26B, VPS41, WBP1L, WDR44, XRRA1, ZBTB32, ZHX3, ZNF232, ZNF337, ZNF343, ZNF516, ZNF610, ZNF808, ZNF826P, ZNF83, ZNG1A, ZSWIM3
